Organism: Homo sapiens
Source: Harmonizome dataset LINCS L1000 CMAP CRISPR Knockout Consensus Signatures
Set type: gene perturbation
Association: gene-gene associations by differential expression of gene A following perturbation of gene B
Measurement: gene expression by L1000 assay

Increased expression (250):
LTF, FIS1, SLC5A6, PLBD1, DNAJA3, CDH1, AUTS2, MMP9, TARP, GPRC5A, TRIP6, CST7, CD81, IL2RG, RETREG1, CXCL13, S100A12, NLRP2, TFF1, IL7R, SPOCK2, MAN1C1, WEE1, ERBB2, HK1,
NEBL, LDLRAP1, AQP3, TGM2, PIP5K1B, GPI, GPR171, GZMK, CAPG, SLC4A4, NAP1L4, PRR5, SFRP1, ARPC1B, LAMP3, GPM6B, STOM, SEMA4D, AK1, XPO7, ACP5, RGS1, NUCB1, C1R, FBLN5,
TRAF3IP2, TRIB2, SLC1A1, CAMP, RPS6KA1, BAMBI, F12, FXYD3, MPHOSPH8, BMP2, PEBP1, LGALS3BP, TAF10, C5AR1, IGFBP4, GPX1, JCHAIN, ECPAS, IFITM1, GAL, COBL, COG7, IRS2, PGGHG, PGD,
ASS1, DEFA4, DENND2B, ZNF586, LAPTM5, CACNA2D2, CXCL12, ETFB, RET, AZGP1, FKBP11, PADI2, EEIG1, CAPNS1, GZMA, ENO2, ID4, PACSIN2, AK4, SELENBP1, ARG1, TSPAN8, BPI, CD53, NMRK1,
ITM2C, PYGB, HMGCS1, MICAL1, CD247, PDZK1IP1, CLDN7, FABP7, PRDX2, LIG1, CD177, TJP2, LCK, CH25H, JADE2, RPS4Y1, BIRC3, FCN1, POU2AF1, IKBKE, PBX3, AP2A2, MAST4, TCTA, TALDO1,
PEX6, SORL1, SORBS3, SPINT2, GM2A, HDAC6, SLA, MALL, CHI3L2, SERPINB9, METRN, PARN, ACOT7, ITGB2, TADA2A, SPINT1, CYB561, SELL, STUB1, ABCA3, RBM34, HMGA1, SYNGR3, ZFAND5, HMBS,
SMARCD2, RHOH, SLC67A1, MKRN1, EDF1, PPFIBP2, SLAMF7, C1QA, CDH3, TP53, SIDT2, LXN, ZYX, CLIP2, RNF167, KRT17, POLR2L, FBP1, PRODH, ITK, DDR2, EPHB4, IGFBP2, SERPINB6, TMEM164,
RHOC, TENT5C, CDK14, RASGRP1, HMOX2, ZFP36L2, IFI30, CLIC3, SIGIRR, PPDPF, ANO10, MYH10, DENND2D, SDC1, MLPH, WARS1, ZAP70, BASP1, TCN1, WBP2, TSPAN13, MYBL2, PIM2, DHTKD1, CAPN3,
CEACAM6, CCDC81, MMP8, CDK18, PITPNC1, TMPRSS11E, SLC2A5, CDC42EP4, PRKCZ, VWA5A, DNTT, ALDH5A1, ALOX5AP, NANOG, OCRL, SLC25A6, ATF3, BAZ1B, PIM1, RUNX3, CAD, TFAP2C, CEACAM8, EIF3F, TECR,
COG4, SLC4A1, NPIPB3, STXBP2, DENND3, CLC, GANAB, BAG1, FGFR3, ESRP1, FAM107A, MALT1, HACL2, ALDH2, CA12, NELL2, RHOF, TBC1D4, HILPDA, NQO2, CDC42BPB, MIA, PARK7, TUBB4B, MSRB1

Decreased expression (249):
HS2ST1, AKR1C3, DKK1, PCP4, SLC38A1, AMIGO2, ACSL4, SELENOF, AKR1C2, CASP2, PEG10, S100A2, AGPAT5, CLEC2B, AKR1C1, IL1R1, COMMD8, ATP2B1, PDGFC, TIMM22, TGFBI, BMP4, HERPUD1, MMP1, KRT23,
PLCB1, SGCE, SPINK1, IFI44, FASTKD3, MAN1A1, MGAT2, CPB1, ARHGAP29, CTSZ, TSPAN7, SLC25A24, CAV1, CSGALNACT2, COL15A1, RPA3, HHEX, LGALS1, PDP1, GET1, TFPI, RECQL, HOXC6, FZD6, VTCN1,
NECTIN3, DPYD, SPOCK1, TMED7, ST6GALNAC5, PDE8A, BCAT1, CCNA2, MRPL13, GNG11, GUCY2C, IGFBP5, TMEM158, CFD, CCL20, TMEM126B, GSTM3, PEG3, ZDHHC6, APOB, SERPINB2, AKR1B1, NDP, MACROH2A1, NPEPL1,
EGR1, BAG2, ANPEP, NME7, SGMS1, CGRRF1, EPS8, HNMT, ITGB3BP, TMED5, PROCR, PHACTR2, WT1, RABGGTB, SLC75A1, CALD1, PMP22, PCNX4, WASF1, TPSAB1, CCNG2, CEBPA, LRRC40, F2RL1, GPR88,
RTN2, CASP7, APOD, THAP12, NREP, EVI2A, FAM13B, ITPR1, MDFIC, CHN2, ZCCHC10, TMPRSS4, HDAC9, METTL5, CRIM1, BCL10, NUPR1, NMU, SPP1, IFI6, EREG, PTBP2, PPP3CA, CITED2, LRP12,
SNAI2, EXT1, RP2, ASPH, GAS1, MED28, MCFD2, DEFA5, PHYH, MAN2A1, GLS, POGLUT2, DACH1, MOB4, MAD2L1, IGF2BP3, MIR22HG, SEC23A, AZI2, FNDC3A, UBE2D1, PDGFD, GPM6A, PID1, ZNF804A,
BCHE, EVI5, DUSP11, PLAU, AP3S1, SOCS5, DSE, CAMKK2, SOAT1, CREB3L2, HBB, CAV2, RNPS1, NEDD4, CXCL8, LAMP5, DUSP2, SERPINA5, ST18, ERBIN, OSBPL8, TSPAN5, AZF1, NBPF10, PLN,
TMX1, NPM3, REG1A, SERPINA7, LIMS1, OSR2, BRD2, CEP170, MTMR2, SOS2, PHTF2, GOLGA8A, PAPSS1, LRRC8B, CDKN2C, DCK, LGR5, SERPINF1, ADAM9, SLCO3A1, ACSL5, SSBP2, WDR41, DPM1, SEC24D,
CD1E, ARG2, PRKACB, RAD51AP1, REG1B, HAUS3, AHR, TIMP1, ITGAE, KRT14, ENY2, IGFBP1, PRAME, HSPE1, IFT57, TSPAN12, NUAK1, CCND1, ABCD3, MEIS2, AKR1B10, RGCC, ZEB1, DUSP1, NAV3,
EMX2, MRPL48, ITGA2, EBAG9, SELENOP, SPRY1, CDH2, SNRPG, MRPS30, HEBP2, ATF1, SGK1, BTBD1, PLPPR1, HOXB6, GPN3, CTBS, NPTX2, ENC1, TSPO, GNG5, HSPA1A, CHSY1, MYOT

Set: BTBD8
BTB (POZ) domain containing 8.  (NCBI Entrez Gene Database, 284697)
Link: https://ncbi.nlm.nih.gov/gene/284697
